Perturbed factor: REST (DataSet_01_338)
Organism: Homo sapiens
Source: KnockTF
Method: differential expression after knockdown or knockout of a transcription factor or cofactor; direction is not given

Most changed genes, in the source's order (500):
UNC13A, CHGA, SCG3, CHGB, BSN, RUNDC3A, CHRNB2, DRD2, NMNAT2, SNAP25, REST, CXCL14, MIR10B, UGT2B4, GRAP, RNASE11, MIR106A, PHYHIPL, IDO2, MANEAL, NKAIN1, TP53I11, SCAMP5, MIR301A, OR4N3P,
MIR302A, SYP, CALB1, AP3B2, CELSR3, GNG4, GDAP1, RTN2, CYP4Z2P, STMN3, INA, WDR17, SNORD114-2, ATL1, DISP2, LRRC19, CEP15, NEFM, DSC1, DLEU2L, L1CAM, KRT10, ZSCAN5B, GPR15LG, MIR199A1,
HMGB2, ZNF847P, IGFL1, C1QTNF9B, C10orf90, OR5H2, TECPR2, PCLO, LRATD2, MAP1B, NEFL, KRT1, MIR302B, CFHR3, LOC644172, KCNMA1, SNORA46, GPRC5A, NEK7, OMD, DPPA5, MIR101-2, PRMT8, MIR331, MIR516B1,
LINC02901, SLC68A1, CD300LD-AS1, SERPINB2, ADAM8, ANTXRL, IMMP1L, ORM1, TAS2R3, IL1B, THOC7, SNORD113-4, FERMT2, SLITRK6, MIR194-1, BCHE, ERMN, CCNE1, OR13H1, ZNF578, PIWIL3, CASP14, MMP24, SMTN, FETUB,
KRT23, ENOX1, P2RX5, GIMAP2, DSG1, TASL, SPATA6, CYFIP2, ZNF283, SNRPE, RIMS2, SELENOM, ZNF443, MAPRE3, IL1A, CD244, JCHAIN, SERPINB1, MIR136, KLK6, KIF4B, GEM, SNORA2A, ACP7, PSG2,
CA10, SDC3, GLRB, DIRC1, FCGR2A, PPM1E, PTGS2, NEFH, TSSK2, OLAH, CLVS2, UGT2B7, SEMA3A, SNORD1B, MAPK8IP2, KIF14, KCNH4, MIR520C, TMPRSS11B, MIR520B, LCP1, PIWIL2, CUZD1, LCE3E, CRCT1,
SCOC, PLA2G10, MIR29B1, NID2, THEM5, PEG10, SNORD38B, ZNF781, TMOD2, SCN4B, CYP3A4, MIR208A, NCEH1, MISO1, ARL6IP6, SCN8A, LRRC31, PRR11, TAF1A, CLDN7, FILIP1L, TMEM186, OSBP2, UBE2W, CYBRD1,
MIR181A1, RNF145, GPAT3, ZNF772, ANG, CLXN, MIR101-1, SCN3B, TMED6, MEF2C, CCDC73, SPDYA, RDH12, GCLM, UPP1, PBK, ARG2, MAF, H19, MFGE8, LGALS9, MIR299, EHD3, TXNRD1, LGMN,
CRYAB, CNBD1, MT1G, TFPI, REP15, ANKRD13B, C5orf34, MIR137, CLDN4, GSTA5, MAP6, DCUN1D1, FASTKD1, DBF4, IGFBP3, SYN1, PLPPR2, ZNF594, MT1H, CDKN3, ADH1C, PRSS35, BMAL2, EGR1, OR8G2P,
SNORA61, DDX25, TINAGL1, SARM1, SCARA3, P3H2, G0S2, EPHA2, ANKRD30B, ZNF137P, NLRP10, GPM6A, EEIG2, LGALS7B, PNPLA5, FBXL21P, CRH, SYNPO, CFAP97D1, PRLHR, ITIH2, FBXW10, LUM, MAP3K12, MIR222,
OR10G3, PALMD, SPINK7, SNORD25, KRT19, SNAPC1, SLC39A6, MT4, CEP55, IFITM1, FOSL1, RLN1, PTCH2, BMERB1, GJA10, NMRAL2P, PTK6, SSX6P, TCEA3, NR1H4, MIR124-1, ANKRD30A, ANKRD6, TM4SF20, LIF,
GPNMB, MAD2L1, SNORD12C, YRDC, CDC20, SRPX2, NFKBIB, BICDL1, DEPDC1, PGR, MIR124-3, TFPI2, VAV3, FKBP2, SNORA2B, DNAJC5B, SNORA28, KCNE2, TMEM45A, TPK1, MIR15A, C20orf203, TRDN, TP53AIP1, OR2T11,
CSN3, IL6R, ZNF546, CXCL1, HEPACAM2, SLC6A16, ETS1, B3GAT1, ANKRD53, TPTE, CXorf58, LEPR, MIR33A, SLC14A1, ZNF608, PDE7B, KIF18A, RTP4, MT1X, FOS, SRD5A1, TDRD7, ASPRV1, MFNG, SYT14,
SNORD30, TERC, KHK, ARSI, MT1JP, GKN2, CFAP299, CCDC54, UBE2L6, SNORD15B, KIF3B, SLC14A2, KCNJ5, DOCK10, RAB30, PTCHD3, GFRA2, VN1R5, SPARC, MAPK8IP1, ZNF165, PFKFB2, CD200R1, FHIP2A, TGFA,
CENPK, AMPD1, TRHR, ARHGAP19, SCN7A, SNORD102, TEKT3, ALDH1A3, CPA5, MLLT3, TAGLN, KIAA0408, HBZ, NRG3, CD2AP, CARD17P, SLC36A3, TEX9, DLGAP5, CNFN, CCDC158, CTSC, THBS1, SNORA14A, MIR495,
CPLX2, CD226, GRID2, ZNF701, LMO7, MT1M, CCDC68, SULT6B1, CRYGS, BMP8A, KRTAP21-1, PODXL2, APCDD1, SSBP2, CAPN13, HP, AK5, ABHD2, EMP1, KCTD20, TLCD1, CA2, PHLDA2, IFI44L, TRPA1,
SNORD31, CPLX1, MACIR, FBXL16, H2AC12, SANBR, ATP6V0E2, PLAT, TCAF1, MT1F, LMNB1, ODAPH, NDEL1, SNORD38A, MLLT11, IGSF10, KNL1, HMMR, RPL22L1, TRPC4, TBPL2, HINT3, SPRR2B, CDK1, CDHR1,
GJB4, PITPNC1, PLN, NBPF10, MRPL16, PIK3C2B, AKR1B10, LRRC59, RHOBTB3, ARHGAP11A, IER3, OR5K2, GLIPR1, SEC23A, DTHD1, PEAK1, MIR215, SRARP, BRD7P3, NPM2, C8orf48, LOC100130264, TTLL7, CCDC102B, CPLX3,
PHLDA1, TIMP1, SERHL2, MIR217, OR10H1, SLFN12L, TCF4, KYNU, CRABP2, RFPL1, XKRX, PRRG1, OR10T2, BCAM, ESRRA, SPMIP2, EPB41L4A, TSLIG3B, SGPP1, NDST4, CRY1, IER2, DENND1B, BMP8B, DGCR11,
THY1, RAB40A, LMOD3, DEPDC4, URGCP, CCNA1, DND1, MIR377, ARHGDIB, FAM171B, SCARNA12, KIAA0040, MTHFD2, MID1, CLCA2, SOCS6, ANKRD36BP1, SNORA36C, CCDC74A, FBN1, MIR200A, DIXDC1, ARK2N, MIR21, PSG9
